Gene list: CPC005 A549 24H-fluphenazine dihydrochloride-10.0
Species: Homo sapiens
Database: Enrichr library LINCS L1000 Chem Pert
Set type: genes differentially expressed after treatment with a drug or compound
Resource: https://clue.io/

Up-regulated or higher (28):
APMAP ARHGAP28 CA12 CBFA2T2 CCKBR CCL8 CDC14B CDC20 CFAP45 CHRDL1 CIAPIN1 CIZ1 CLTA CXCR4 DLGAP1 DLGAP4 DSG2 GHR GMNN HLA-DRA HUS1 IL15 IQGAP1 NAXD NOTCH1
PAGR1 PGAM1 TJAP1

Down-regulated or lower (7):
AHNAK, BBX, HLA-DRA, HMGN2, IGHM, MAST2, MMP1
